Mouse Indirect Pathway Spiny Projection Neuron Markers PMID30811995
Homo sapiens, Enrichr library HDSigDB Human 2021

Study: PMID:30811995
Set type: gene signatures collected for Huntington's disease research
Resource: https://www.hdinhd.org/

Genes (663):
ALAD FNDC9 MIDN ELOB LYPLAL1 NIP7 DNAJC2 UTP3 BMERB1 TRAPPC12 HSP90AB3P TBC1D8 SPATA2L CCDC6 PLPP1 SHISA2 FOSL2 BEX3 CLEC16A CYP2A7 SEC14L3 RPL31 SAMTOR EIF3H ARHGAP33
ZDBF2 DCTN3 PENK CYP46A1 DDX50 ZNF418 GRB7 GDAP1 KCNN2 TBC1D30 NOVA1 IDH3A SLC35F1 TAMALIN ZNF574 COL6A1 HBA2 SERPINB1 PHETA1 CPNE5 WNT16 AMY1B ZFHX2 GZF1 SH3BGRL3
GUCY1A1 CAMK1G FNDC1 CX3CL1 RNF208 LIN7A PAM16 LRRC49 RND2 PHLDA1 RAB24 COL4A2 HES5 HEBP1 NR3C2 SORCS1 GRPR RNF187 ZNF292 ZMYM3 ANKRD34B ZFHX4 ARHGEF3 ADCK1 DSG1
NDUFAF8 RFESD NRSN2 RAPGEFL1 HAGH POLR2G EPN1 MRPL49 MACO1 SACK1D NNT TARS1 HMGA1 FOXP1 KDM3A CHMP1B PDE4B GPR12 MAGEE1 KDM6A PSMG2 HBA1 VSTM5 L3HYPDH SDHAF4
DPF1 GPR83 RRS1 FAM110B RTL6 ISYNA1 ONECUT2 MDH2 RND3 SRXN1 SEMA3F ING2 ATP6V1G2 ADAM23 ATG14 RFXAP PURA PTPRVP USP45 BCL9L GDPD5 PTPRN2 F2R ATP5F1D CAP2
LYRM1 CABLES2 KCNIP2 SIK1 FOXP2 SLC2A12 RBM43 DDN ADORA2B PFN1 VMA12 CCNK POFUT2 RPUSD4 PMAIP1 RAB2A SMIM8 DCUN1D5 ITGAD PRIM1 PDYN DCTN6 HLA-DMA GMNN SOWAHA
ZNF235 BEX2 ZNF831 ABHD1 KCNH3 TRPT1 BZW2 RPS6KA6 DLX5 TPBG PNMA8B PRDX3 UTY BEX4 SFXN3 CYP2A6 BLCAP LPL YY1AP1 GXYLT1 TLNRD1 KCNIP4 PLA2G4E SIGMAR1 DRD2
VGF FLRT3 ACBD6 MPP1 MAMDC2 HBB CHD9 HSP90AB1 USPL1 NR4A3 CPNE2 HBD PRPF31 ZNF277 ISCA1 LRP10 BMP7 RPRML ZC3H12C KRT10 MGLL CINP FEM1C COPS7B MRPL32
MARCHF4 LEO1 LONRF2 SHANK3 DNAJC7 CDC25A ZNF841 RSPO1 ZNF23 PTPRF SDE2 ACD SEZ6 PDE1C RAD51AP1 FOXK2 PIM2 TBC1D20 FBXO42 KCNH1 MEIS3P2 OPRM1 POLR1H PEAK1 LMO4
PICALM CACHD1 SF3B4 AKAP5 PKNOX2 WASF1 ASS1 VTI1A RXRG CDH23 ISLR PPM1F NALCN CDK2AP2 TAF9 RGS2 PDXK APOC1 ILF2 GPR39 ST8SIA2 SH3GLB2 DNAJB1 KCTD8 LZTS3
DCLK3 ZNF121 UQCRB ELAPOR2 DEDD ARL5C HSPA1A NKAIN3 PER1 CCDC92 KAZN BOLA3 DNAJB4 DTX3 PELI1 RBCK1 EIF3J NDUFB6 E2F5 NEDD8 CBFA2T3 SMARCD1 KCNQ5 MEIS3 EYA1
CHMP1B2P PLCXD1 CLDN23 INPP5F PLVAP SFMBT2 CDO1 KLHL8 CELF3 POGZ RAB3IP FGF11 UBE3D TEX10 ZNF836 TSHZ1 RPP25L PLTP PEG3 ARG2 RAB23 CPNE8 SYNDIG1L CYP2A13 PAK3
PABIR1 NPSR1 ORAI2 TMEM138 CHCHD1 POU3F4 MYO5B GNL3 TRMT10A GPR75 RBP4 ZNF503 ADAMTS3 LAMB1 SLC25A25 ENO1 TMEM185A CNTN6 BRD3 NECAP1 RGS14 PSIP1 SRM SCG5 ABCG4
SEC22C ARL6IP4 SUMO1 XPR1 COX18 ARHGAP18 CUEDC2 SLC4A11 ARHGAP6 GPATCH11 FOXO6 PDE1B RUNX1T1 BCL6 TMEM41A ASH1L CRIP2 LAMB3 PPP2R1B ETS2 NR4A1 PECR RWDD1 BORCS7 STAU2
PNPLA1 ZNF48 FANCI KDM6B MYH6 MID2 RBMX2 PEX10 PHAX AXIN1 ZBTB38 TFPT REM2 TMEM107 RNF8 CCDC92B CD4 CFAP54 GPR149 TPD52 TSHZ2 YWHAZ ZCCHC12 NEO1 NOP58
SFRP1 MRPL44 RAB3GAP2 SYNDIG1 C2CD2L HDDC2 STRIP2 CARHSP1 SSBP2 BOD1L1 TAF1C GPR45 TIMM9 LYPD1 ANO2 PTPRD ZBTB20 DTNBP1 MMP15 PTPRM HIPK1 ZNF706 NUP50 CYGB CMC1
WDR17 CTXN1 WDR33 HSPA1B GPR6 SLITRK6 DDT SLF1 RFX3 UBA5 RBM24 SENP2 SHOC2 TRIQK ATP6AP1L ZMYND12 CASZ1 UBE2Z CHURC1-FNTB DUSP6 MARK1 SCN3B ACTL6B CD47 AMD1
CCT2 EGR2 AMY2A PCDHB3 FOSB MAPRE2 ZNRD2 DUS2 SFXN4 RPGRIP1L NGDN ANKK1 RPS18 SSTR5 JUN BEX1 THSD7A KHDC4 STN1 RASD2 SLIT3 MEIS3P1 GPR25 PSMC3IP MRTFA
MLLT11 RDH10 HTR2C CREB3L1 MTX2 DDTL MEF2D MNS1 RNPEP CDK11B TXN FIG4 CKMT1B CACNG5 TRIM28 FLYWCH2 P2RY1 CLEC12A SPTB TENM2 GDPD3 PNCK UMAD1 SOX18 CHIA
SMUG1 RALA CKMT1A SYT4 DNAH6 TPGS1 TMPRSS4 SMARCD3 CLIC6 SYT6 ZNF267 PKIG ARNT2 SCRG1 AK6 ATP10D MRPL21 SSBP4 TMC8 GMPPB IL11RA ARPC5 ME3 DNAI4 AGAP3
SEC24D FLRT2 LRRC27 NDUFA11 USP11 GNL1 CNKSR2 ATF3 LIN37 NIPSNAP1 CELF5 AMY1C UNC5A ARVCF NAB2 PCDHB2 PCDHB4 DUSP8 PROM1 LMO2 PIF1 RIN1 SUMO3 GORASP2 GNAL
DUSP14 DPY19L3 ZNF605 HIGD1A RAB3GAP1 MXRA8 RBFOX1 LRRN3 MPG DENND10P1 PKP2 KLC1 GLRX3 SDHC TTC12 GALNT13 CLVS1 ZP1 N4BP1 NIPAL2 KLF5 HTR2A MRPL54 TRIB2 BLOC1S6
PCDH17 PRPS1 SYCP1 ZCCHC18 RIT2 CITED2 SNCA GTF2H3 CACNA1C SGCZ KCTD1 SH3BP1 PLEKHA5 ZSWIM6 SPATS2L SOX12 CDK11A CFL1 PPP1R7 FNTB PITPNM2 SPATA13 TYW5 SIX3 CENPO
GASK1B PSMA4 PRSS56 USP42 SRSF9 CCL27 ADRM1 NPAS2 GART CHPF2 MCTP1 ST8SIA3 SNRNP48 TIAM1 YWHAQ NDUFB4 AMY1A LRRC9 DENND10 ADPGK OBSCN SLITRK3 NECAB1 ACY1 MRPL4
CAMKV ITGBL1 TMEM62 CXXC4 GON4L NSG1 FH GABRG3 GABRA2 GALNT1 ERICH3 HDDC3 IRAK1BP1 GRM4 USP3 DSP ZNF385B CAMK2B AMY2B TSC22D1 GTPBP6 FOXG1 KCNA4 MAIP1 PDS5B
ZNF804A ITGB1BP1 HAP1 HS6ST2 DYNLT2B DHDH PGAM2 MAML3 WDFY1 MRPS9 STRAP SARS2 EGR1 VPS45 PNPO MRPS18C MYH7 MED7 SUMO2 DENND1A LSM2 ZCCHC14 SGIP1 KLC4 CHI3L1
SYN2 PRPF38A PCDHB5 KCNH2 GPR3 SERPINA3 RREB1 IGF2 HIF1A VDR HRH3 GAD1 GAP43
